Griseofulvin-2500 mg/kg in Corn Oil-Rat-Liver-3d
Rattus norvegicus, Enrichr library DrugMatrix

Set type: genes differentially expressed in rat or human cells and tissues after a compound
Resource: https://ntp.niehs.nih.gov/drugmatrix/

Up-regulated or higher (321):
Asgr2, Bsg, Gusb, Cdc50a, Eef2, Mst1, As3mt, Rbis, S100a16, Fem1b, Dlat, Fabp2, Hspb8, Mfsd2a, Tmem205, Ddc, Abcc3, Hao2, UGT1A6, Cept1, Ldhal1, Sdf4, Hmgn1, Tsku, Psme1,
Wbp2, Uqcrc2, Txn1, Ppp2r1b, Hspa8, Cops9, Vdac2, Kdelr1, Ube2b, C4bpb, Calm2, Ninj1, Babam2, Abcb6, Csad, Eif4a1, Stap2, Ethe1, Tmed7, Cyp3a18, Ifrd1, Nudt21, Rpl39, Srd5a1, Snx5,
Acadvl, Pdcd6ip, Khk, Ndufa5, Acaa2, Bri3, Chka, Osbpl9, Dhtkd1, Hpn, Rack1, Popdc2, Gdi2, Rrbp1, Ncln, Tmem14c, Mrps30, Apoa2, Cpb2, Ephx1, Vps25, Mpst, C2, RGD1564906, Tcea3,
Erlin1, Psme2, Rab11a, Psmb7, Zfp598, Hmgcr, Mrpl9, Ube2l6, Cyb5a, Tprg1l, Hadh, Tob2, Itih4, Pnpla2, Il6r, Gckr, Usp5, Sar1b, Inhbe, Ppa1, Maob, Selenop, Rps20, Slc38a2, Acad8,
Dpyd, Slc4a2, Upb1, Tacr1, Ugt2b15, Chst10, Marchf6, Imp4, Nlgn2, Atp5mc3, Ahcy, Snrnp25, Pabir1, Nr1h4, Esd, Sorbs1, Dram2, Gstm1, Gsta3, Chordc1, Smpd1, Lhpp, Atp5mc2, Eci3, Mmp2, Csrp1,
Vtn, Adora3, Tspan12, Cdkn1a, Lcat, Tbca, Tgoln2, Pgrmc1, Med25, Rtcb, Pbld1, Polg2, Gsta2, Selenof, Rbp1, Cpt2, Abcc2, RGD1561181, Mtarc1, Grhpr, Timm10, Macrod1, Aox1, Gamt, Pnp,
Gclm, Timm13, Atosa, Hmox1, Mpnd, Akr1d1, Rnf139, Lamp1, Stmn1, Bag3, Rnf19a, Rpsa, Mtarc2, Rps3a, Slc10a1, Mgst1, Gnpnat1, Psmd2, Apoa1, Nudt4, Dnajc15, Aadac, Akr1c14, Ftcd, Atp6ap2,
Plbd2, Apoo, Ebpl, Yipf1, Clk4, Grpel1, Cp, Sult2a1, P4hb, Plg, Nr1i2, Hexa, Ywhah, Cdkn2c, Arf4, Cyp7a1, Serpina10, Cops6, Spp2, Diaph1, Rex1bd, Ephx2, Me1, Nqo1, Herpud1,
Rab5if, Acaa1b, Cops4, Vkorc1, Pgcka1, Gc, Clpx, CES5, Akr7a3, Nnt, Fth1, Slc22a18, Uba2, Atp6v1c1, Fasn, Slc27a2, Myh9, Clic2, Fads1, Psmb3, Hnrnpm, Mrpl16, Zfp354a, Prdx4, Cdv3l1,
Baat, Apoa5, Ssx2ip, Adtrp, Plin3, Hrg, Cavin3, Fndc3a, Fkbp1a, Nedd4l, Rpl12, Pon1, Gck, Acss2, Stat3, Vdac3, Ubl3, Akr1c3, Cebpa, Scp2, Akr1a1, Shfl, Sc5d, Tcp1, Rps19,
Hacl1, Emc3, Gsr, Pitrm1, Btf3, Clu, Cyp3a23-3a1, Urod, Churc1, Hsd17b2, Cyp51, Son, Auh, Enc1, Pigr, Ttc13, Tmem53, Afg3l2, Pcbp1, Btg2, Reep6, Xylb, Aspg, Tmem223, Acsm2,
Hadhb, Pxmp4, Rbm39, Tm9sf2, G3bp2, Prelid1, Pon2, Tmem11, Cfap20, Ndufb11, Slc37a4, Ivns1abp, Glod5, Atf3, Hspe1, Ctsf, Acads, Sult1e1, C4bpa, Acsl4, Bkgd, Tmed9, Ppp1cb, Tfam, Bckdhb,
Tubb4b, Cyp2c22, Selenbp1, Cyp2f4, Cand1, Abcb11, Cyp2c6, Hmga2, Acox2, Furin, Ugdh, Azgp1, Acsl3, Itpa, Fmo3, Hnrnpk, Rbbp7, Pfdn1, Hprt1, Dmgdh

Down-regulated or lower (279):
Abi1 Acly Acp3 Acsl1 Acta2 Adh1c Adhfe1 Adipor2 Adra2b Ak3 Alad Alb Aldh6a1 Amacr Amfr Anapc11 Anapc5 Ang Apcs Apoc1 Araf Asic3 Atp5f1c Atp5f1d Atp5mc1
Atp6v0b Bach1 Bet1 C1h19orf12 C1qb C3 C9 Ca3 Carhsp1 Ccdc12 Ccl22 Ccl6 Cd1d1 Cd302 Cd74 Cdc42 Cdo1 Cela1 Ces1c Cfi Ciao2a Cib2 Cideb Cisd1 Cisd3
Copz1 Coq9 Cox18 Cox7a2l Cpn1 Creg1 Creld2 Crot Crym Ctdsp1 Cth Cxcl12 Cxxc5 Cycs Cyp17a1 Cyp1a2 Cyp2c11 Cyp2e1 Cyp4f6 Dcxr Ddx6 Decr1 Depp1 Dexi Dhrs1
Dlc1 Dnajb9 Dnajc12 Dnajc3 Dnase1l3 Dusp2 Ece1 Echs1 Eef1b2 Eef1g Egfr Ehhadh Erp29 Etfb F10 F5 Fabp1 Fabp7 Fbp1 Fbxo9 Fcna Fetub Fgb Fh Fmo1
G0s2 G6pc1 Gadd45gip1 Galnt2 Gch1 Gchfr Gda Ghdc Gjb1 Gnmt H1f0 Hal Hibadh Hp Hsbp1 Hsd17b10 Hsd17b6 HSD3B Hspa5 Hspb3 Ibsp Icam1 Id2 Id3 Igfbp2
Insig2 Isca2 Itih3 Kansl2 Katnbl1 Kcna2 Klkb1 Kynu Lamtor1 Lamtor2 Lamtor4 Ldha Lipc Lman1 Lrp1 Lypla1 Manf Map2k5 Mif Mrpl27 Mrps5 Msrb1 Mtch2 Mtor Nae1
Ndufb7 Ndufs2 Ndufs7 Ndufv2 Nfib Nit1 Nit2 Nop10 Nrep Nsdhl Nsun2 Nt5e Nupr1 Orm1 Os9 Osgin1 Otc Pah Pck1 Pdcd2 Pdia3 Pdia5 Pemt Pgap6 Plau
Plpp3 Pc Ppdpf Ppp1r3c Prdx1 Prdx2 Prodh1 Prodh2 Prph Psmb2 Psmd11 Psmg1 Pth2r Ptpn11 Pts Pttg1ip Pxmp2 Ran Rarres2 Rcbtb2 Rdh7 Retsat Rhot1 Rpl10 Rpl10a
Rpl18 Rpl23 Rpl29 Rpl32 Rpl35a Rpl6 Rps10 Rps11 Rps15 Rps5 Rps7-ps20 Rps8 Rraga Rrp7a RT1-Da S100b Samm50 Scarb1 Sdc2 Sdhb Sec22b Selenoi Selenow Serp1 Serpina3c
Serpina3m Serpina3n Serpind1 Serping1 Serpini2 Shmt2 Sigmar1 Slc16a1 Slc19a2 Slc22a1 Slc22a7 Slc25a3 Slc38a3 Slc7a9 Slco2b1 Slpi Smad5 Smim14 Snw1 Sparc Srrm2 Ssr2 Ssr3 Stac3 Sub1
Sult1a1 SULT1C1 Sumo3 Swi5 Tfrc Timm23 Tln2 Tm4sf4 Tmbim6 Tmem147 Tmem176a Tmem97 Tnf Trap1 Trnt1 Tsc22d1 Tspan31 Ttn Txnip Ubl4a Ugp2 Unc5a Uqcrh Urah Wfdc2
Ybx1 Ypel3 Zfand6 Zfp36l1
